BRD-K51313569_palbociclib_LNCAP_24_h_3.33_um
Homo sapiens, Harmonizome dataset LINCS L1000 CMAP Signatures of Differentially Expressed Genes for Small Molecules

Set type: small molecule perturbation
Association: gene-small molecule associations by differential expression of gene following small molecule perturbation
Measurement: gene expression by L1000 assay

Increased expression (37):
- CES1 (carboxylesterase 1)
- ABCC5 (ATP binding cassette subfamily C member 5)
- TM4SF1 (transmembrane 4 L six family member 1)
- SCGB1A1 (secretoglobin family 1A member 1)
- RARRES1 (retinoic acid receptor responder 1)
- DMTF1 (cyclin D binding myb like transcription factor 1)
- DNAJC12 (DnaJ heat shock protein family (Hsp40) member C12)
- LTF (lactotransferrin)
- TPSB2 (tryptase beta 2)
- PCCA (propionyl-CoA carboxylase subunit alpha)
- SELENBP1 (selenium binding protein 1)
- TMEM47 (transmembrane protein 47)
- DAPK1 (death associated protein kinase 1)
- MECOM (MDS1 and EVI1 complex locus)
- CLIC5 (CLIC family member 5)
- TGFBR2 (transforming growth factor beta receptor 2)
- FOLR1 (folate receptor alpha)
- 1060P11.3
- AKR1C3 (aldo-keto reductase family 1 member C3)
- TSPAN8 (tetraspanin 8)
- PGC (progastricsin)
- ALDH1A1 (aldehyde dehydrogenase 1 family member A1)
- AKR1C1 (aldo-keto reductase family 1 member C1)
- ZSCAN18 (zinc finger and SCAN domain containing 18)
- FZD6 (frizzled class receptor 6)
- TPSAB1 (tryptase alpha/beta 1)
- SORBS1 (sorbin and SH3 domain containing 1)
- BEX1 (brain expressed X-linked 1)
- PLBD1 (phospholipase B domain containing 1)
- SFTPC (surfactant protein C)
- EPCAM (epithelial cell adhesion molecule)
- PTGS2 (prostaglandin-endoperoxide synthase 2)
- AKR1C2 (aldo-keto reductase family 1 member C2)
- GRIA2 (glutamate ionotropic receptor AMPA type subunit 2)
- BAG2 (BAG cochaperone 2)
- TSPYL5 (TSPY like 5)
- PLEKHB1 (pleckstrin homology domain containing B1)

Decreased expression (82):
ASF1B, ASPM, ATAD2, AURKB, BIRC5, BRCA1, BUB1, BUB1B, CA12, CCNA2, CCNB1, CCNE2, CDC20, CDC25B, CDCA3, CDCA8, CDK1, CDKN3, CENPA, CENPE, CENPF, CENPU, CEP55, CKS2, DEPDC1,
DLGAP5, ESPL1, FANCI, FEN1, FOXM1, GINS2, GTSE1, H2AX, H2AZ1, H4C3, HJURP, HMGB2, HMMR, IGL, KIF11, KIF15, KIF20A, KIF4A, KPNA2, LBR, LIG1, LMNB1, MAD2L1, MAGEA3, MCM6,
MCM7, MKI67, MYBL2, NCAPG, NCAPG2, NEK2, NEMP1, NT5DC2, NUSAP1, PCLAF, PCNA, PEG10, PLK1, PRC1, PSRC1, PTTG1, RACGAP1, RRM1, RRM2, SMC4, STMN1, TBC1D31, TK1, TOP2A, TPX2,
TRMT5, TYMS, UBE2C, UBE2S, WASHC4, YKT6, ZWINT
